Organism: Homo sapiens
Source: Enrichr library LINCS L1000 Chem Pert
Set type: genes differentially expressed after treatment with a drug or compound
Resource: https://clue.io/

Up-regulated or higher (21):
ABHD2 ADCY2 ADM ALDH6A1 ATP5MJ AZI2 BLK CALM1 CCHCR1 CDKN2D COL8A1 CROCC CSGALNACT2 CSH1 DHRS2 EIF1AX FAM184A JADE2 MIF QTMAN ZXDB

Down-regulated or lower (16):
WNT7A, NPEPL1, RELB, LDB3, JAG2, ATP2B1, PRPF18, TCF12, TLE6, BEX4, RPA1, MVB12B, WSB2, RREB1, FAM224A, MPP3

Set: CPC001 VCAP 24H-o-2050-10.0
